Set: AB-41-VZ28_10uM
Species: Homo sapiens
Database: Harmonizome dataset NIBR DRUG-seq U2OS MoA Box Gene Expression Profiles
Description: Dose=10uM, Neostigmine, Acetylcholinesterase Inhibitors targeting ACHE (Novartis, 4456)
Link: https://pubchem.ncbi.nlm.nih.gov/compound/4456
Set type: drug perturbation
Association: gene-drug perturbation associations by differential expression of gene following drug perturbation
Measurement: gene expression by RNA-seq

Increased expression (11):
- RHOG (ras homolog family member G)
- CRYAB (crystallin alpha B)
- TUBB (tubulin beta class I)
- UBC (ubiquitin C)
- ATP6V0B (ATPase H+ transporting V0 subunit b)
- C19orf33 (chromosome 19 open reading frame 33)
- PPDPF (pancreatic progenitor cell differentiation and proliferation factor)
- COX7C (cytochrome c oxidase subunit 7C)
- HRH3 (histamine receptor H3)
- FAU (FAU ubiquitin like and ribosomal protein S30 fusion)
- PHPT1 (phosphohistidine phosphatase 1)

Decreased expression (3):
- PRRC2B (proline rich coiled-coil 2B)
- PML (PML nuclear body scaffold)
- KLF6 (KLF transcription factor 6)
